Organism: Homo sapiens
Source: Enrichr library LINCS L1000 Chem Pert
Set type: genes differentially expressed after treatment with a drug or compound
Resource: https://clue.io/

Up-regulated or higher (59):
CACYBP FKBP11 HSPA4L SERPINH1 MMP12 IGKV1-5 HSPA6 IGHD RAPGEF2 OLFM1 ZC3HAV1 TSPAN13 P4HA2 JCHAIN SEZ6L2 COL5A2 DNAJA1 EXOSC4 MANF HMOX1 IGKV4-1 MLLT11 DNAJB9 CLEC2B TNNT1
PAPSS2 WARS1 PRAME RHOV HMGCS1 HSPB1 STIP1 XIST CHORDC1 CAPN6 SPINK1 DNAJB2 DNAJB1 CPS1 HSP90B1 IGHMBP2 TRPS1 HSPA1A ANXA10 TMEM97 HSPH1 MAP1LC3B IGKC CRELD2 HSPA5
BEX1 SELENOW BAG3 SPR CYTIP HERPUD1 MT1E SDF2L1 DDIT3

Down-regulated or lower (67):
- ADRB2 (adrenoceptor beta 2)
- AKR1B10 (aldo-keto reductase family 1 member B10)
- ALDH1A3 (aldehyde dehydrogenase 1 family member A3)
- AREG (amphiregulin)
- CD200 (CD200 molecule)
- CD36 (CD36 molecule (CD36 blood group))
- CDKN2A (cyclin dependent kinase inhibitor 2A)
- CSGALNACT1 (chondroitin sulfate N-acetylgalactosaminyltransferase 1)
- CSTA (cystatin A)
- DCLK1 (doublecortin like kinase 1)
- DDIT4 (DNA damage inducible transcript 4)
- DDX3Y (DEAD-box helicase 3 Y-linked)
- DLC1 (DLC1 Rho GTPase activating protein)
- DUSP1 (dual specificity phosphatase 1)
- DUSP4 (dual specificity phosphatase 4)
- DUSP6 (dual specificity phosphatase 6)
- EGR1 (early growth response 1)
- EGR2 (early growth response 2)
- EGR3 (early growth response 3)
- EPCAM (epithelial cell adhesion molecule)
- ERAP2 (endoplasmic reticulum aminopeptidase 2)
- F2RL1 (F2R like trypsin receptor 1)
- FOSB (FosB proto-oncogene, AP-1 transcription factor subunit)
- FOSL1 (FOS like 1, AP-1 transcription factor subunit)
- GADD45A (growth arrest and DNA damage inducible alpha)
- H2AX (H2A.X variant histone)
- HES1 (hes family bHLH transcription factor 1)
- HMGA2 (high mobility group AT-hook 2)
- IER2 (immediate early response 2)
- IER3 (immediate early response 3)
- JADE2 (jade family PHD finger 2)
- JAG1 (jagged canonical Notch ligand 1)
- KDM5D (lysine demethylase 5D)
- KLF6 (KLF transcription factor 6)
- LGALS3BP (galectin 3 binding protein)
- LIF (LIF interleukin 6 family cytokine)
- MAP4K4 (mitogen-activated protein kinase kinase kinase kinase 4)
- MYC (MYC proto-oncogene, bHLH transcription factor)
- NFKBIA (NFKB inhibitor alpha)
- NOP56 (NOP56 ribonucleoprotein)
- NR4A2 (nuclear receptor subfamily 4 group A member 2)
- PCNA (proliferating cell nuclear antigen)
- PDGFA (platelet derived growth factor subunit A)
- PHLDA2 (pleckstrin homology like domain family A member 2)
- PLN (phospholamban)
- RGS1 (regulator of G protein signaling 1)
- RPS4Y1 (ribosomal protein S4 Y-linked 1)
- RRS1 (regulator of ribosome synthesis 1)
- SCNN1A (sodium channel epithelial 1 subunit alpha)
- SERPINE1 (serpin family E member 1)
- SERPINE2 (serpin family E member 2)
- SORL1 (sortilin related receptor 1)
- SOX11 (SRY-box transcription factor 11)
- SOX9 (SRY-box transcription factor 9)
- SPRY4 (sprouty RTK signaling antagonist 4)
- TF (transferrin)
- TIPARP (TCDD inducible poly(ADP-ribose) polymerase)
- TM4SF1 (transmembrane 4 L six family member 1)
- TMX4 (thioredoxin related transmembrane protein 4)
- TNFAIP3 (TNF alpha induced protein 3)
- TOX3 (TOX high mobility group box family member 3)
- TPSAB1 (tryptase alpha/beta 1)
- TSC22D3 (TSC22 domain family member 3)
- TSPAN8 (tetraspanin 8)
- WEE1 (WEE1 G2 checkpoint kinase)
- ZFP36 (ZFP36 zinc finger CCCH-type)
- ZFP36L2 (ZFP36 like 2 zinc finger CCCH-type)

Gene list: LJP006 MCF10A 3H-geldanamycin-0.12
